Set: BRD-K93875449_5-amino-1-methyl-3-(naphthalen-1-ylmethyl)-1H-pyrazole-4-carbonitrile CAL-NCGC-039_VCAP_6.0_h_10.0_um
Species: Homo sapiens
Database: Harmonizome dataset LINCS L1000 CMAP Signatures of Differentially Expressed Genes for Small Molecules
Set type: small molecule perturbation
Association: gene-small molecule associations by differential expression of gene following small molecule perturbation
Measurement: gene expression by L1000 assay

Increased expression (28):
FAM107A TSPAN12 NPTX2 DKK3 NIBAN1 CSRP2 FABP4 AURKB SGCE CORO1A PECAM1 PEG10 LCN2 VWF C1QB WASHC5 SNX7 PTPRK IGFBP7 G0S2 CD93 TFAP2A CHAC1 CYP4B1 PELI1
GSTT1 RGCC C1QA

Decreased expression (13):
ANPEP, CA12, CKS2, CXCL5, CXCL8, DNAJC12, GATA2, GCH1, GLRX, HOXC6, NCK2, PIK3R1, RPS27L
